JARID1A (DataSet_03_135)
Homo sapiens, KnockTF

Method: differential expression after knockdown or knockout of a transcription factor or cofactor; direction is not given

Most changed genes, in the source's order (500):
FAM30A NEFH KCNJ2 HS3ST2 KDM5A TK1 GABRB1 CREBRF KIF15 SLC7A5 HOTAIR CDCA5 IGFBP2 GMNN TMEM98 THAP2 PWAR5 DNAAF9 MIGA1 MCM5 H2AC6 MYH10 LOC729013 ARPC1A LRRC8A
ANO3 UHMK1 SDC1 CDCA4 SYNGR3 ANKRA2 PHLDA1 MIR7-3HG NRSN1 NME5 GPR137C MAD2L2 ENTPD3 CSRP2 CENPA DUSP2 ARRB1 TMEM245 COL6A3 EGR1 FOXM1 C6 TPRG1L BLM QPCT
OAS1 CLCN5 TMEM38A DHCR24 POLD1 MYBL2 RAD54L TDRD7 NTRK1 LONRF2 PLK1 MED22 CCDC3 IRF9 IER3 CHEK2 SLC22A4 MICU3 BCL2L12 TMEM130 E2F8 RBM38 TEX19 FZD6 LCOR
C14orf39 NRGN KLHL24 GAN BEGAIN ESPL1 TLCD3A GUCA1A NT5E STYX METRNL LMNB2 ATP7A HTR1E GINS3 RAB40B KCTD21 TRIM9 TMEM187 CHODL INTU CDCA3 PSRC1 PALD1 INSM1
CDC20 BRIP1 KIF18B GALNT6 SDF4 ADGRG2 CABLES2 PHF21B H3C10 SAMD11 LEPROT DCLRE1B HJURP KBTBD3 CENPE CACNA2D1 BTN3A3 TMEM64 LIN7B WDR76 JUN UHRF1 CDH11 FBXL19 SLC35D3
FBN1 THAP4 KIF2C PRLHR HRK MCM10 CCPG1 ARPC1B CDCA8 SLC27A4 RNF10 SNRNP25 SKA3 PCDH19 IMP4 BORA LRRTM2 IGDCC3 ERCC6L PNRC1 LMBR1L PTH2R SUSD1 SLITRK5 NCEH1
HCFC2 HOMER1 GOLGA1 EDNRA CXXC4 ARHGAP36 TMEM109 WDHD1 PGM2L1 SBK1 SUMF1 GRHL1 TBC1D32 VPS37B MCM2 MCM6 RBM15B ZNF114 ACAT2 CLN3 TNRC6B UCK1 PCMTD1 TRAPPC6A ACD
PLEKHM2 PKD2 B3GALT2 RRM2 SLC46A3 HPCAL1 CTBS RPS6KA5 SIAH2 HLX CHAF1B RFC2 CARM1 PHF19 TSPAN8 MIR21 PTPRR COL5A2 DNAJB9 UBE2S RFC5 FBRSL1 FAM222A UBAC2 EAF1
UBE2C GEMIN8 YPEL2 SPC24 ZNF581 PLEKHA6 PSMB8 SLC3A2 TICRR SH2B3 CENPW TTC8 SNRPD2 AURKB FZD7 DLGAP5 CREBL2 SACK1D CDK2AP2 OPRM1 DEPDC1B HMGCL TNFRSF12A TXNDC12 CEP55
SVOP HMGCS1 CACNA2D3 CSK FANCG H2BC8 SLC35F1 EXO1 DTL CHIC1 ZNF571 MELK OSCP1 RPGR NPR2 PCSK1N TROAP WDR83 LOC100287482 TBC1D9 PRSS12 RAB31 FEN1 COL6A6 ZBTB25
AQP11 PCNA VLDLR RIIAD1 IGIP LAMP5 KIF14 PSMC3IP ATOSA CITED2 ATAD2 SCG5 ANAPC13 TSPAN5 MNS1 TACC3 LOC100131564 SLCO4A1 MTURN SPC25 CDC37L1 ST7 CCNA2 ZNF558 ZNF596
CCNJL CDT1 MCM4 PHGDH LOC375190 TCF19 ARHGEF28 ZXDA RGMB JDP2 SCN9A LRP3 MID1 CTSO LACTB FGL1 NFIC CROT TMEM87B NCAPH PASK POP7 GPR155 CCNF BIRC5
ERMARD REEP6 DHFR CDC6 GRK5 BBS12 CENPO ZNF142 SZRD1 CCDC134 PKMYT1 ARRDC4 PPP1R26 HAUS1 DPYSL5 IGFBP3 DYNLT1 NBEA TGFBR3 SCN3A SGPL1 PFKFB3 SCN3B CADM2 CPVL
ITPKA KIF18A TRIM23 ABCF1 CDH18 RAD51 BDH1 HS3ST5 CDCA7L TRAF3 PSMC3 ZFYVE26 AUNIP TTC7B PLAT PIN1 KCNA3 PKN3 OAS3 EPHA5 ZNF610 CTHRC1 KIF4A CCNB1 SERPINF1
SSRP1 ASCC2 JSRP1 SCLY SCN2A SERINC3 CCDC15 NCAPD2 AMN1 CDCA2 SLC45A4 NLK TH SMCO4 NUP210 ARHGAP17 RBM43 CHAF1A STUB1 H4C8 MCM7 CCM2 EDEM1 PRR3 MIRLET7D
HS6ST1 BATF3 RD3 CSAD POLD4 ZNF704 CDCA7 NIPSNAP3A MKI67 NDC80 TXNIP BRCA2 EPDR1 RBPMS2 CENPB RFX5 CDC45 BRWD1 HPDL PIGP KPNA5 MYADM SCFD2 STK40 SHC1
VWA5A TMSB15A SIAE OPTN MED30 DONSON NRM P4HTM SKA1 VAT1L LMLN MBD4 DNAJC27 DDIAS SLC7A2 TEX15 PLK4 HAMP ZNF25 ZNF862 ANKRD7 DEMA1 PLPP4 INCENP DCTPP1
TMEM9B PRKCH LOC100128191 SLC7A14 RMI1 CEP152 TUFT1 MAP2K4 NET1 GREM1 JMY ABCA17P NCAPG B3GAT1 TMOD2 CXXC1 KIF11 APLNR BACE1 ASRGL1 RRP9 ASCL1 NASP DDR1 B4GALT5
SKP2 GTSE1 WDR13 NLRC5 FIRRM GUCD1 IRF6 TENM4 FANCB RMDN3 VCAN PHLDA2 TRIP13 AKR1C3 ZNF334 AP1M1 ABAT PRIM1 SLC16A7 HES6 ACTR3B GNPDA1 EFNA5 ZNF233 KIF20A
ENTPD4 SLC30A7 SLC5A6 HAGHL PARM1 PLPPR4 MRGBP SGIP1 FBXO30 SHF EPHB2 CDC42SE2 CYB5D2 ABRACL TIPE1 SGTA H2AX CHEK1 THBS3 DLG2 UNG LCORL CD55 KRCC1 PRTG
